Eplerenone_NCI-H2122
Homo sapiens, Harmonizome dataset Tahoe Therapeutics Tahoe 100M Perturbation Atlas

Eplerenone perturbation in NCI-H2122 cell line (Tahoe Therapeutics)

Set type: drug perturbation
Association: gene-drug perturbation associations by differential expression of gene following drug perturbation
Measurement: gene expression by RNA-seq

Increased expression (100):
HSP90B1, VIM, NAMPT, MYH9, CTNNA1, CTNND1, HMGCS1, DNAJC5, ERBB2, NAV2, RPL23, NFKBIA, POTEF, P4HB, SOD2, NKD1, B2M, VEGFA, HSPA5, ENAH, DSG2, REV3L, KANSL1, CLTC, FMN1,
MAP3K5, NCKAP1, TNIP1, MEIS2, WWOX, LCORL, CSNK1A1, S100A8, NRIP1, HNRNPA2B1, UBE2B, EEF2, NKTR, ATP13A3, BHLHE40, TEAD1, HELZ, BRWD3, ZC3H11A, MYO1B, SCAF11, YWHAE, ZCCHC7, RABGAP1L, VMP1,
AUTS2, NUP58, KYNU, CALR, ATXN1, KRT17, USP53, RPS6KA3, ROBO2, BPTF, RND3, MORF4L2, SH3D19, MCTP2, CEMIP2, LRBA, EIF1, FNDC3B, MSI2, FBXL20, HSP90AB1, IL6ST, ERC2, CCNL1, PHF14,
LMAN1, KMT2E, TXNIP, WAC, PABPC1, TTC17, KDM2A, FUS, RAB6A, PPP4R3B, VGLL4, OSMR, TNKS, UBR5, KCNMA1, TSC22D2, PARP4, RPL5, ELF3, RAB7A, APLP2, TMOD3, SON, PNISR, ASH1L

Decreased expression (100):
- MYO1E (myosin IE)
- CEMIP (cell migration inducing hyaluronidase 1)
- ATP2C2 (ATPase secretory pathway Ca2+ transporting 2)
- LMO7 (LIM domain 7)
- SAMD4A (sterile alpha motif domain containing 4A)
- PLAUR (plasminogen activator, urokinase receptor)
- GRB10 (growth factor receptor bound protein 10)
- PDE4D (phosphodiesterase 4D)
- AGAP1 (ArfGAP with GTPase domain, ankyrin repeat and PH domain 1)
- FN1 (fibronectin 1)
- BACE2 (beta-secretase 2)
- EFNA5 (ephrin A5)
- ITGA2 (integrin subunit alpha 2)
- SEMA3C (semaphorin 3C)
- ABHD17C (abhydrolase domain containing 17C, depalmitoylase)
- PDLIM5 (PDZ and LIM domain 5)
- ADAMTS6 (ADAM metallopeptidase with thrombospondin type 1 motif 6)
- EXT1 (exostosin glycosyltransferase 1)
- MAML3 (mastermind like transcriptional coactivator 3)
- EGFR (epidermal growth factor receptor)
- ANTXR2 (ANTXR cell adhesion molecule 2)
- GBE1 (1,4-alpha-glucan branching enzyme 1)
- TPT1 (tumor protein, translationally-controlled 1)
- ERRFI1 (ERBB receptor feedback inhibitor 1)
- PSD3 (pleckstrin and Sec7 domain containing 3)
- CEACAM5 (CEA cell adhesion molecule 5)
- CDK13 (cyclin dependent kinase 13)
- RBM47 (RNA binding motif protein 47)
- PTPRM (protein tyrosine phosphatase receptor type M)
- SLC5A3 (solute carrier family 5 member 3)
- DSPP (dentin sialophosphoprotein)
- AHNAK (AHNAK nucleoprotein)
- NR3C1 (nuclear receptor subfamily 3 group C member 1)
- BRIP1 (BRCA1 interacting DNA helicase 1)
- LAMC2 (laminin subunit gamma 2)
- CAPN2 (calpain 2)
- HSP90AA1 (heat shock protein 90 alpha family class A member 1)
- INTS6 (integrator complex subunit 6)
- HMGA2 (high mobility group AT-hook 2)
- SIPA1L1 (signal induced proliferation associated 1 like 1)
- ADGRB3 (adhesion G protein-coupled receptor B3)
- GPC6 (glypican 6)
- SVIL (supervillin)
- MUC16 (mucin 16, cell surface associated)
- MMAB (metabolism of cobalamin associated B)
- ITPRID2 (ITPR interacting domain containing 2)
- NALF1 (NALCN channel auxiliary factor 1)
- THSD4 (thrombospondin type 1 domain containing 4)
- PICALM (phosphatidylinositol binding clathrin assembly protein)
- PLOD2 (procollagen-lysine,2-oxoglutarate 5-dioxygenase 2)
- TNFAIP8 (TNF alpha induced protein 8)
- DHRSX (dehydrogenase/reductase X-linked)
- ABCG1 (ATP binding cassette subfamily G member 1)
- KDM4C (lysine demethylase 4C)
- LIMCH1 (LIM and calponin homology domains 1)
- PITPNC1 (phosphatidylinositol transfer protein cytoplasmic 1)
- SLC7A2 (solute carrier family 7 member 2)
- ERBIN (erbb2 interacting protein)
- ABI3BP (ABI family member 3 binding protein)
- ANKRD12 (ankyrin repeat domain 12)
- DENND4A (DENN domain containing 4A)
- OXR1 (oxidation resistance 1)
- SEPTIN10 (septin 10)
- FRMD5 (FERM domain containing 5)
- CD55 (CD55 molecule (Cromer blood group))
- MICAL2 (microtubule associated monooxygenase, calponin and LIM domain containing 2)
- LRMDA (leucine rich melanocyte differentiation associated)
- SMOC1 (SPARC related modular calcium binding 1)
- FBXO11 (F-box protein 11)
- MAML2 (mastermind like transcriptional coactivator 2)
- MGAT5 (alpha-1,6-mannosylglycoprotein 6-beta-N-acetylglucosaminyltransferase)
- ACTG1 (actin gamma 1)
- NEBL (nebulette)
- SSH2 (slingshot protein phosphatase 2)
- MAST4 (microtubule associated serine/threonine kinase family member 4)
- WASF2 (WASP family member 2)
- CMIP (c-Maf inducing protein)
- LOC112694756 (uncharaterized LOC112694756)
- ANXA2 (annexin A2)
- NABP1 (nucleic acid binding protein 1)
- JARID2 (jumonji and AT-rich interaction domain containing 2)
- F3 (coagulation factor III, tissue factor)
- PARP14 (poly(ADP-ribose) polymerase family member 14)
- UBE2H (ubiquitin conjugating enzyme E2 H)
- NPC1 (NPC intracellular cholesterol transporter 1)
- SLC24A3 (solute carrier family 24 member 3)
- GLS2 (glutaminase 2)
- TAS2R14 (taste 2 receptor member 14)
- LRRFIP1 (LRR binding FLII interacting protein 1)
- AKAP13 (A-kinase anchoring protein 13)
- YWHAZ (tyrosine 3-monooxygenase/tryptophan 5-monooxygenase activation protein zeta)
- HOMER1 (homer scaffold protein 1)
- FMNL2 (formin like 2)
- CNOT2 (CCR4-NOT transcription complex subunit 2)
- ZBTB20 (zinc finger and BTB domain containing 20)
- CATSPERB (catsper channel auxiliary subunit beta)
- TRA2A (transformer 2 alpha homolog)
- THBS1 (thrombospondin 1)
- TANC2 (tetratricopeptide repeat, ankyrin repeat and coiled-coil containing 2)
- RORA (RAR related orphan receptor A)
